CPC009 PC3 24H-BRD-K03829970-10.0
Homo sapiens, Enrichr library LINCS L1000 Chem Pert

Set type: genes differentially expressed after treatment with a drug or compound
Resource: https://clue.io/

Up-regulated or higher (63):
- NUBPL (NUBP iron-sulfur cluster assembly factor, mitochondrial)
- CDC45 (cell division cycle 45)
- TMEM97 (transmembrane protein 97)
- TAF1A (TATA-box binding protein associated factor, RNA polymerase I subunit A)
- DDAH1 (dimethylarginine dimethylaminohydrolase 1)
- LARP4 (La ribonucleoprotein 4)
- GOLGA1 (golgin A1)
- ANO2 (anoctamin 2)
- ZSCAN9 (zinc finger and SCAN domain containing 9)
- LAMP2 (lysosome associated membrane protein 2)
- ASH1L (ASH1 like histone lysine methyltransferase)
- IQGAP1 (IQ motif containing GTPase activating protein 1)
- CCDC59 (coiled-coil domain containing 59)
- DDX27 (DEAD-box helicase 27)
- APOE (apolipoprotein E)
- ITPR1 (inositol 1,4,5-trisphosphate receptor type 1)
- ATXN1 (ataxin 1)
- L1CAM (L1 cell adhesion molecule)
- TWF2 (twinfilin actin binding protein 2)
- HOXD3 (homeobox D3)
- AICDA (activation induced cytidine deaminase)
- NPM1 (nucleophosmin 1)
- GRK6 (G protein-coupled receptor kinase 6)
- GALR2 (galanin receptor 2)
- RSU1 (Ras suppressor protein 1)
- ZNF407 (zinc finger protein 407)
- PRR14 (proline rich 14)
- PRCP (prolylcarboxypeptidase)
- KIAA0509
- ARHGAP11A (Rho GTPase activating protein 11A)
- KDM5A (lysine demethylase 5A)
- TLL2 (tolloid like 2)
- ASGR2 (asialoglycoprotein receptor 2)
- DUSP5 (dual specificity phosphatase 5)
- ACLY (ATP citrate lyase)
- CHD7 (chromodomain helicase DNA binding protein 7)
- UGGT1 (UDP-glucose glycoprotein glucosyltransferase 1)
- KDM4A (lysine demethylase 4A)
- GRM5 (glutamate metabotropic receptor 5)
- NRL (neural retina leucine zipper)
- KRT5 (keratin 5)
- ZMIZ1 (zinc finger MIZ-type containing 1)
- KAT8 (lysine acetyltransferase 8)
- RAD50 (RAD50 double strand break repair protein)
- SUB1 (SUB1 regulator of transcription)
- PRLH (prolactin releasing hormone)
- CBX3 (chromobox 3)
- PTPRF (protein tyrosine phosphatase receptor type F)
- THAP12 (THAP domain containing 12)
- AK2 (adenylate kinase 2)
- ITGB5 (integrin subunit beta 5)
- GYS1 (glycogen synthase 1)
- ANKRD34C (ankyrin repeat domain 34C)
- MSX1 (msh homeobox 1)
- TAF4 (TATA-box binding protein associated factor 4)
- CRISP1 (cysteine rich secretory protein 1)
- NFKBIA (NFKB inhibitor alpha)
- EI24 (EI24 autophagy associated transmembrane protein)
- PRAMEF11 (PRAME family member 11)
- P4HA2 (prolyl 4-hydroxylase subunit alpha 2)
- PMS2P5 (PMS1 homolog 2, mismatch repair system component pseudogene 5)
- BCAT2 (branched chain amino acid transaminase 2)
- C11orf71 (chromosome 11 open reading frame 71)

Down-regulated or lower (90):
ACTL7A, ADAM17, AFF1, AKR1C1, AKT1, AMIGO2, ANKRD12, AP3D1, APEH, AQP1, ARHGDIA, ARPP19, ARTN, ASAP3, ASB4, ASCL1, ASCL3, ASMT, ASRGL1, ASS1, ATF1, ATP5MG, ATP6V0E1, ATXN7L1, AURKA,
B3GNT3, BIRC2, BMAL1, BMP7, BTF3, CACNA1I, CALHM2, CALM1, CASKIN2, CASP10, CCZ1, CD40, CD53, CD55, CD81, CHN2, CLN3, COASY, CREBBP, CYP1A1, DNASE2, DTNA, DUSP3, DVL2, EHD1,
EP300, FAM215A, FBXO11, FCER2, FIS1, FOSL1, FOXG1, FPGS, GALE, GHR, GTF2A2, GTF2H3, HAVCR1, HDC, HMGCS1, HNRNPH3, IFNA2, INTS3, KNL1, LAMB4, MACF1, MEF2C, NUBP2, NUP133, OXCT1,
PIN1, PPAN, PPID, PPP1R14B, RAB5IF, RETREG2, RFX5, RUVBL1, SLC1A4, SLC5A6, SLCO5A1, STXBP2, TOR1A, TRAPPC6A, ZMYM2
